Organism: Homo sapiens
Source: KnockTF
Method: differential expression after knockdown or knockout of a transcription factor or cofactor; direction is not given

Most changed genes, in the source's order (500):
OSM, IL24, S100A9, GIPR, POU3F2, INS, EVX1, PTGDS, SERPINB4, ANO1, FBP2, FABP1, LENEP, PCK1, BAAT, EEF1AKMT2, SOSTDC1, CDX1, APOC3, PRDM8, HK3, TNNI2, PLIN2, PYY2, SMPDL3B,
CCL20, TSSK1B, DUSP5, ANGPTL4, LUM, BIRC7, ANKRD36BP2, HOXD12, ADM, ZNF204P, ALPI, TMEM158, ARHGDIB, MUC16, STC2, SCG5, RFPL1, SERPINB3, ST8SIA2, LAPTM5, ZBP1, PPP1R15A, CYP2W1, APBA1, GDF15,
LTF, SPINT1, IER3, COL4A4, NR5A1, ALPP, TOM1L2, IL1A, CCDC102B, FOSL1, CFP, SPINK5, H1-1, TRIB3, EMX1, TNIP3, PGAM2, HK2, LGI2, ADAMTSL2, JUN, HLA-DRA, AMPD3, KCNN3, CXCL2,
PTGS2, HS3ST3A1, STC1, MLLT11, RAD21L1, CDH20, TNFAIP3, CDH5, DDIT3, ZNF682, TH, RRAD, BMP4, NDRG1, KLF2, UPP1, SLC2A10, IQSEC3, SLC18A2, SAT1, DPEP2, LSP1, CSF3, TFF2, SERPINE2,
ABCA6, LRP5L, TAS2R3, PTMS, PPP1R1A, BHLHE40, PPP2R5B, PYGB, FCER2, LOC441204, RNASE2CP, GAS2, LIF, POU6F2, RPS11, PLA2G2D, VILL, PPP1R3C, SLC2A3, KLHL21, DIPK2B, ATF3, CCN2, CALML5, TMEM53,
CLIC3, PEG10, LEP, SERPINA6, INSIG2, MALL, RBCK1, CT62, CXCR4, SYCE1L, ITGA7, GJA1, PHLDA1, TSPAN8, PIP, CAPRIN2, SERPINE1, NCF2, VEGFA, YJU2B, RND3, HOXC8, CCN1, ODAM, TM7SF2,
LOC643733, TMEM209, SMCP, FBXW12, MXI1, TOMM22, KCNK12, SLC67A1, AHNAK2, NFKBIA, CABP5, EIF2S3, LY6E, APCS, DNAJB2, SMPX, TCHH, FSTL4, MAFF, NMUR1, ABI3BP, UCP2, BTN3A3, FBXO17, MUC1,
CXCL3, GADD45B, ADAP2, ZFP36L1, CRYBA2, MIA, GOLGA8A, ADAM15, GPR37L1, TIPARP, CCL7, DIP2A, NAMPT, IL1B, CNGB3, B3GALT1, GJA3, MORC3, GLP2R, CGA, UGT2B17, ASCL2, CSF2, WASL, ANO2,
SPC24, IMPG1, PLEKHM1, ANKRD11, IGFBP1, DUSP6, CLK1, CAPN11, REC8, FGF8, DAPK2, MAST1, H2AC8, TM7SF3, ABL2, TMEM212, ZNF423, XAF1, COL15A1, SLC2A1, CCNG2, GNA15, SCARF1, NACAD, CD74,
ANTXR1, HTRA1, ATP1B3, TNNI1, CD52, TMEM156, UBE2S, SPRY4, SEC24A, ATP13A2, IGLL1, PLAC1, FGD6, GPRC5A, FEV, LOXL1, RSRC2, ALPK1, PLEKHA4, COL7A1, MYO1D, CASP5, PLS1, RPRM, THRAP3,
FOXO3, CBARP, ACTL6B, PHF1, AKR1C1, G0S2, ANKRD6, CYP26B1, ACAT1, SPO11, DYRK3, TCF7, ITGA5, MDH2, CNTN2, ARHGEF4, IL4R, RASGRP1, SLC12A8, SCNN1B, RIOK3, PFKFB3, EFS, GADD45A, STK32B,
CLDN4, G6PD, BTG1, ALOX15, AP3B2, CPE, CDKN1A, GPR25, OTC, ENO2, ANGPTL3, RAVER2, PPP1R2C, CFAP68, KRT33B, HRH1, MACROH2A2, TPBG, GAS8-AS1, SI, GOLGA4, LRIG1, DRD4, RRAGC, ASB9,
NUP58, ZIC1, NDUFA13, KLRC4, EMX2, HSPA1L, L1TD1, SEMA4D, OXSR1, FETUB, HLA-DMB, ZEB2, HMOX1, CDCP1, ZNF556, RIT1, SH3BP1, SLC30A3, ZBTB43, AMIGO2, SHANK1, NEUROG2, RENBP, PPDPF, GTPBP2,
FSCN1, GYPE, ARHGAP4, BTN2A1, RIBC2, ELOVL4, NOD2, BTC, RFWD3, NR4A1, HSPA2, DUSP21, PLG, CXCL14, GARS1, PODXL2, GOLM1, PDE1A, SRM, PELI2, NFIL3, GEM, ART4, ACR, GNAI2,
AMOT, MNS1, SLC30A1, CPA4, PITPNM3, FCN3, ASPN, SLC10A1, TLR1, MRPL11, PTTG1, GC, ZNF141, PTPRN, OR11A1, ALCAM, SETD1A, NEDD9, IL6, SEC14L3, ZNF835, GAS1, MTHFD2L, ANKRD36B, TBX1,
SPAG4, ENDOU, BIRC5, KCNK1, MID1IP1, NPHS1, ACTN4, KLF6, RYR2, SEMA3F, IKZF3, EXOSC1, ERG28, CARD14, C1QB, LHFPL2, CCL27, EFEMP2, MAFK, RNF125, ATP5F1D, FRMPD4, RLF, C2orf72, INHBB,
LINC01587, FBXW4P1, MACF1, TNIP2, CHIC2, ABCC8, KIAA0319L, HIF1A, ZNF137P, CCL2, ARRB2, ZNF217, TNFAIP6, PMAIP1, CEACAM7, AGBL5, BRPF1, ALDH1B1, ATF7, BCAR3, ZNF432, CNGA3, EMILIN2, NOTCH2NLA, IQCH,
SEMA6C, IQCC, CEBPG, INTS1, SLCO5A1, GRB10, S100A2, SRRM2, COL4A5, IRF7, LBX1, COL6A3, ARHGEF10L, CD37, GSTP1, CDHR5, CTSS, SSPN, JPH2, TRIB1, KRT19, MLC1, RBM15, INSIG1, CGREF1,
KCND2, UBE2Z, NOTCH1, IL5, H1-2, INHBE, GIMAP6, RAB25, METRN, PIM1, ARID5A, NLGN4X, LINC01565, KRTAP1-1, PLAUR, IRF1, TENT4A, SNCA, UBE2M, FGG, PSCA, ADORA1, PAPOLB, MFSD11, SLC31A2,
ATXN7L1, SLCO1B1, ZNF292, STT3A, PRKCSH, DDIT4, PLXNA3, HOXB13, MCL1, PRR16, ACOXL, JMJD1C, PPP2R1A, MAOB, ISG20, LY6G6E, ADAM2, MUC2, CCIN, YARS1, MYL9, ZNF674, ZFP37, KEL, SQOR

Perturbed factor: SOX4 (DataSet_01_140)
